Set: BRD-A22684332_-666_MCF7_6.0_h_10.0_um
Species: Homo sapiens
Database: Harmonizome dataset LINCS L1000 CMAP Signatures of Differentially Expressed Genes for Small Molecules
Set type: small molecule perturbation
Association: gene-small molecule associations by differential expression of gene following small molecule perturbation
Measurement: gene expression by L1000 assay

Increased expression (73):
A2M, ADM, AQP1, ARHGDIB, ARL4C, BBOX1, BCHE, BEX4, BTG3, CASP1, CAST, CD44, CD52, CD74, CD9, CDC42EP3, COL1A2, COL4A5, CRIM1, CX3CL1, CX3CR1, CXADR, CXCL14, CXCR4, ENC1,
ETV5, FGG, FHL1, FZD10, GARRE1, GUCY1A1, HDAC9, IGF2BP3, IL7R, KCNJ2, LEF1, LGALS2, MAFF, MEF2C, MEIS2, MTSS1, NIBAN1, NT5E, PCK1, PDE4B, PDLIM3, PPP1R3C, PTN, QPCT, RASGRP1,
RGCC, RGS1, RGS5, RNASE1, S100A9, SAMSN1, SCGB1D2, SCGB2A2, SH3BGRL, SNCA, SPINK2, SPRY1, TFAP2A, TFPI2, TMEM158, TMSB15A, TRD, TRDV3, TRIL, VEGFA, VPS72, VTCN1, XIST

Decreased expression (45):
- 1060P11.3
- ADIRF (adipogenesis regulatory factor)
- ALCAM (activated leukocyte cell adhesion molecule)
- ANXA3 (annexin A3)
- BAZ1A (bromodomain adjacent to zinc finger domain 1A)
- CD24 (CD24 molecule)
- CD55 (CD55 molecule (Cromer blood group))
- CHPT1 (choline phosphotransferase 1)
- CSTA (cystatin A)
- CXCL12 (C-X-C motif chemokine ligand 12)
- CYP1B1 (cytochrome P450 family 1 subfamily B member 1)
- DHRS2 (dehydrogenase/reductase 2)
- FPGS (folylpolyglutamate synthase)
- GFUS (GDP-L-fucose synthase)
- GMDS (GDP-mannose 4,6-dehydratase)
- HOOK2 (hook microtubule tethering protein 2)
- HOXC6 (homeobox C6)
- HSP90AA1 (heat shock protein 90 alpha family class A member 1)
- HSPA8 (heat shock protein family A (Hsp70) member 8)
- HSPH1 (heat shock protein family H (Hsp110) member 1)
- JPT1 (Jupiter microtubule associated homolog 1)
- LIG1 (DNA ligase 1)
- LRRFIP1 (LRR binding FLII interacting protein 1)
- MPO (myeloperoxidase)
- NUP85 (nucleoporin 85)
- PLEC (plectin)
- PPIF (peptidylprolyl isomerase F)
- PTGES (prostaglandin E synthase)
- RAB11FIP1 (RAB11 family interacting protein 1)
- RAB31 (RAB31, member RAS oncogene family)
- RPL27A (ribosomal protein L27a)
- RPL38 (ribosomal protein L38)
- RPS11 (ribosomal protein S11)
- RPS4Y1 (ribosomal protein S4 Y-linked 1)
- SCD (stearoyl-CoA desaturase)
- SET (SET nuclear proto-oncogene)
- SLC19A2 (solute carrier family 19 member 2)
- SLC27A2 (solute carrier family 27 member 2)
- SORD (sorbitol dehydrogenase)
- SOX4 (SRY-box transcription factor 4)
- SPTAN1 (spectrin alpha, non-erythrocytic 1)
- TCN1 (transcobalamin 1)
- TFDP1 (transcription factor Dp-1)
- TFF1 (trefoil factor 1)
- TRAF4 (TNF receptor associated factor 4)
